# GSE148200 1 V 5 GEMCITABINE HUMAN

Organism: Homo sapiens
Source: Enrichr library RummaGEO DrugPerturbations 2025
Set type: genes differentially expressed after treatment with a drug or compound
Resource: https://rummageo.com/

Up-regulated or higher (276):
NPTX1, SPA17, NPC1, VCAN, FNDC3A, ZNF365, MOSPD1, CGN, MTMR9, PLS3, KCTD11, ADAMTS3, CPNE8, BBS7, SPARC, MAP3K7, AMOTL1, SLC2A3, SUCO, XPR1, GAS2, UBE2W, ZNF76, CEACAM19, C11orf91,
CRYBG1, KLRC2, GGT7, ZNF512, KLRC4, AFTPH, UTP23, FLNA, SLC23A3, VXN, SLC44A1, GLS2, NEMP2, BRD10, CDIN1, MYD88, SPAG7, FBXL12, GATA5, KDM6B, DPF2, TRABD2A, TBX18, PLSCR1, GTF2A2,
AHR, ADAMTSL1, H2AC25, RNF128, TTC39C, CPXM2, PDGFRB, TANK, APOBEC3H, GRK3, ATG7, H2BC5, NEMP1, IRGQ, KCTD13, KDM3A, INCA1, GRHL2, H4C15, PHLDA2, BTN2A2, SATB2, STAB1, DDX60L, NDUFAF7,
ARF4, RUNX2, ALDH1L2, AMOT, RUNX1, LRRC69, NR5A2, TMX3, DNASE1, CFAP95, CDK6, SNX25, ZNF804A, NRIP1, BCAT1, ZNF561, FSCN1, KLRC4-KLRK1, FAT4, COL6A3, RSRP1, RAB3GAP1, TCN1, GJA5, SETBP1,
SMTN, NFKB2, ZNG1A, SERPINB7, TSGA10, POFUT2, WDR27, ANTXR2, TTR, AHCYL1, ZBTB20, AP1S2, SSBP2, NPBWR1, ZSWIM6, CAMK4, HIVEP2, PNPLA3, COG6, QPCT, MSMO1, TNFAIP3, APLP2, RABL2B, UBN2,
SNAP25, TNFSF4, OGT, BMAL1, ASTL, NOTCH4, RCBTB2, FRK, ACSBG1, TNNC1, SEPSECS, AKR1B1, PDP2, LPAR4, LAPTM5, COL16A1, PDE3A, SYTL3, TRIM66, PPM1H, TRMT44, TPD52L1, OR5H14, WDR5B, ZC3H8,
SCGB3A2, RYR2, HSF2BP, C11orf21, ASB4, ENO3, CARD9, OR2B6, NBPF20, AXL, H3C7, LIPC, FXYD1, KLRC3, DRD2, AIG1, NUP35, GINS4, DACH1, LENG1, DNAJC22, ACOT11, STAT1, CCDC169-SOHLH2, RAD9A,
SETD4, DGKE, FANCL, GADD45B, MBD1, BTBD19, DCDC2, PCDH15, BABAM2, KLHL4, MFSD2A, PRKRA, ITPRID2, LMAN1, SAXO1, P4HA1, BBS1, INPP4B, ZNF814, COL15A1, UQCC1, TTC17, CDC14A, HTR7, PAX8,
KDM4C, PXDNL, SPRYD4, SEC31B, TSLIG2, MSRB3, TMEM67, TPP2, GLDC, MEIS2, CILK1, LGALS12, HEXIM2, JRKL, SEPTIN11, PAPPA2, CARS1, DGKH, MLLT11, IKZF2, CTSL, AKAP8L, GJA1, IGF2, GRIN2D,
SZT2, KPNA5, SYDE2, COG3, COL11A2, ST18, DYRK3, DNAJC10, FBXO48, ZCCHC7, FBXO27, COL7A1, EAF1, KICS2, RSPH3, ANXA10, GULP1, LAMA4, ZBTB37, WBP4, RANBP3L, BOC, TENM2, KLK6, RBM20,
MMP19, C1orf116, NCAM1, UHRF2, PTPN14, EPB41L2, VLDLR, KLK5, CCDC177, SLC38A1, KDM7A, ABCC10, PCGF1, KIAA1549L, NEDD4L, H2AC19, BTN2A1, ITGB6, ASXL1, PHOSPHO2, PRKD3, B4GALT1, TGFB2, AOC3, NAPG,
SCYL2

Down-regulated or lower (1038):
NCEH1, METTL26, MGST1, SELENOO, RXRA, CCDC127, TEX264, UXT, SHANK3, GALC, H1-10, GUSB, HIVEP1, PRDX4, SPTSSA, BAHCC1, TIAM1, CLCN5, ABHD14B, TMEM203, AP1S1, MLLT1, ZNF799, RTF2, ABCA3,
DSPP, ERI1, BACC1, MGAT5, OSMR, ZNF618, DENND10, ISCA2, WNK2, EIF3L, NDUFB2, WTIP, OAF, KHDRBS3, PCBD1, INTS1, ZFP28, NTHL1, HIBADH, GMPS, GBE1, HSDL2, RPS6KA1, MRPL41, HLTF,
SHTN1, WWTR1, APOO, STK25, SLX4, EIF3E, NPM1, DHRS3, VKORC1, OSBPL5, PDCD6, AKT1S1, LRSAM1, PIGX, EXOC3, EEF1A1, BACE2, ITGB1, SRSF8, PRR7, MANBAL, LOC102724560, FYTTD1, KRT8, HOXB5,
NUP85, TACR1, MID1IP1, TCF7, SRPRB, PDLIM5, ENGASE, ARHGAP21, H2AX, NONO, RPS6KA3, DUS1L, RNASEH2A, ZNF496, AP2A1, L1CAM, COX20, POM121, ENTPD1, FAHD2B, GAK, SH3KBP1, UBA1, IMMT, TMEM250,
LSM4, TMEM97, RPL7A, SNX2, MCRIP2, ANKRD9, APBA2, DAD1, PIGZ, ZNF347, PRKCZ, NDUFB8, RPS5, PPFIBP2, MYCBP2, H2AZ2, ATP5MJ, OGFOD3, PPP1R2, ACTG1, BRAT1, SLC25A10, ANAPC2, RUBCN, MCUB,
MAPK8IP1, SLC16A14, ARB2A, FAM53B, NEK6, FAXC, ASPSCR1, RAPGEF1, PACS1, NTSR1, ADD1, GARIN2, TSPAN33, GNB5, CDC42EP4, KIF11, CUEDC2, MLST8, RANGAP1, GLIS3, COPG2, ANP32B, PDHA1, ECHS1, DHFR,
GPC1, GPM6B, SELENON, PARL, PKD1, EMP3, SEC16A, RPL36, AKR7A2, ZNF558, SMC1A, SPIDR, CSE1L, GAS6, DBNDD1, CTNNBIP1, HINT1, INF2, RPL23, RASSF7, PORCN, TSPAN17, CBARP, PWWP3A, RBM12,
SCG2, SERPINH1, ATPAF1, MCU, VARS2, XXYLT1, TFDP1, FBXL15, ADGRL1, BEGAIN, CNKSR3, NCAPH, NHEJ1, RAB40C, RNPEPL1, ETNK2, KLHDC3, MYOF, CTSH, POMT1, PQBP1, PARK7, WWC1, EPS8L2, PFKP,
RNF130, NDRG2, GTF3C4, MTHFD1, RIN3, PCDHGC3, NADK2, TUBGCP2, LMNB2, FRAT2, NUDCD2, DHRS4, DPYSL5, VAC14, ZNF253, DYNC2I2, KTN1, SH3TC2, TOR4A, APP, SDF4, CHCHD1, HACD2, PPP1R3D, FOXRED2,
GSTO1, NPDC1, ARFRP1, CD47, GNAS, UAP1L1, PRDX3, OSBPL10, CHST10, NDUFB4, CACNG4, LIFR, MAPK9, DDR1, MZT2B, TFE3, MVB12B, SLC48A1, HSPA4, CSTF2T, MPP2, PLP2, PRDX2, RTN2, TAC4,
STK32C, PALM, THRAP3, PTPN3, FGF13, PDZD4, DPP7, PRRG1, RFC4, DNPEP, STUB1, POLE2, KRT18, MAP3K9, FANCA, PTPMT1, FZD8, PCYT1A, LAMA5, NUP188, MFF, NOP53, CD9, SLC25A6, IFITM2,
ARMCX2, ATRAID, PNMA6A, NINJ1, TRAF7, PHB2, COMT, LAMTOR1, PPP1R18, AGPAT3, ZNF669, NME3, FTL, TMEM109, DIPK1B, NCOA5, CTSZ, PPM1F, BRSK2, STAT5A, ATP6AP2, VIM, TUBB2A, PKN3, RSU1,
TRIM59, PFKM, SH2B2, PLXND1, IPO9, AGAP1, EMC10, ZNF329, FBXO33, MOGAT1, NIPSNAP2, MAP4, EPHX4, ECI1, SLC19A1, LRP3, VPS26B, FTSJ1, LONP1, YWHAB, CFAP263, SECTM1, LDHD, KCNQ2, DBN1,
HACD3, EXD3, NCOR2, HTRA1, RTN4R, SH3D19, ERLIN1, SSU72, DYNLRB1, EIF4E2, NADK, WNK1, PAFAH1B3, LPCAT1, RPL36A-HNRNPH2, DEPDC1B, ASPNAT, CD276, ZNF212, SEC22C, DHX32, DCTN4, MSH3, OTUD5, ZNF879,
PIK3R1, PRMT7, NDUFS5, POTEF, SEMA4D, DNLZ, GTF3A, NCS1, PTP4A3, NAXE, MAGEH1, CAPN2, PABPC4, IFT52, EEF1A2, KIF26A, TUBB8, PPIB, MSX2, KIRREL1, NHSL3, NACA, ZNF93, HNRNPA1, ACTRT3,
FTCDNL1, SF3A2, ASPH, THOP1, KLC1, PEX26, SEC23A, RPS7, ITPK1, SLC6A12, EPHB2, EEFSEC, INPP5A, TLCD3A, PTGES2, ANAPC16, ZNF845, WDR13, RGS12, TSFM, MANEAL, AP2S1, POLR2H, PRRX2, BLVRA,
PEX10, ST3GAL4, CCNA2, DMTN, SLC2A4RG, TIMP2, ARID3A, EIF2S3, INSIG1, ZNF816, CRTAP, TSPAN1, CALHM2, TMEM54, TBX2, RPL29, SCD, KHK, WWC3, C1orf159, VDAC1, ZSCAN18, ELAC2, RFC2, MTA1,
TCF7L1, ALDH7A1, HEBP1, SUMF2, POLR1A, PDIA4, RPL5, TRAF3IP2, SLC27A4, C9orf78, ABHD10, PTPRF, PTX3, NME4, UBE2I, ABCB10, ETV5, BOP1, MTG1, WDFY1, PPARG, B3GALT6, CPSF1, G3BP1, NAV1,
ACR, APIP, DVL1, COL13A1, PLCG1, KCNK5, CDK16, CERK, RPS9, AP1S3, TBXA2R, AK4, FHIP2B, HYAL2, CAPN15, RPL15, CNNM3, BAG3, ZNF511, NPPC, HOXB9, TGFBI, PIP5K1C, DHRS4L2, FBXW5,
SIRPA, PTPRA, TAFA5, PCNA, ATP9A, SLC68A1, MBOAT7, NCOA3, PSMB5, RETREG2, SSNA1, ZNF180, PACS2, GPR137, EIF2A, CPNE2, TBC1D9B, ANAPC11, IVD, TCF19, WDR5, UBR7, IMPDH2, ERLIN2, PPP3CA,
LIMK1, HLCS, CKMT1B, ESD, ANKRD33B, PODXL2, PRPF6, PKMYT1, GSN, MRPL13, GET4, SYNGR2, PBK, C19orf33, PTGES, ENTREP3, STAU1, COLGALT1, LMF1, MGMT, ARL6IP5, PPDPF, RPL8, PAXX, SHC1,
SDC3, RBM3, CALM3, TFDP2, SERPINE2, TIMP1, HNRNPA0, GPRIN1, TUBB3, TIGD5, MAP2K2, RPL4, CALB2, HIP1, MAN1B1, SUMO2, GABARAP, ZDHHC8, BLTP3A, NHERF2, FECH, ZNF488, DGLUCY, LLGL1, GAPDH,
MUSK, EXT1, ZNF44, USP13, BRF1, DLAT, VCL, EGFL7, PCYT2, RACK1, IRAK1, DENND1B, EN1, RBM14-RBM4, TC2N, VDAC3, TUBG1, SEPTIN8, CHAF1A, ZNF441, EPRS1, SH3PXD2A, CPTP, PGLS, ARPC1A,
SNRPE, TRAPPC5, FPGS, MAFB, TIMM17B, PRUNE1, CNIH1, PAQR4, TUBGCP5, SREBF1, CRAT, SKP1, PRKAR2B, SDHA, PXMP2, SOX13, NMD3, RNF166, ZBED3, CHLSN, CD99, MED12, SGPP1, RPS25, TOMM7,
PSMD7, MGAT4B, OSBPL1A, AGAP3, HAUS1, BCL2, SENP2, PRXL2A, RTN1, TYMS, PTTG1, RBM10, TBC1D16, GALNT10, NDUFA10, MIMS2, PIKFYVE, OBSL1, ZFAND4, FASN, ZNF14, TKFC, MAP4K2, SF3B6, RPL3,
MICALL1, ZNF878, RPS16, EIF4G1, FNDC10, TRMT10C, TMSB4X, ACAP2, HDAC3, NUBP2, NDUFC2, CEP131, ZNF823, HCCS, SMOX, CEP170B, RPSA, RPL14, NELFB, USP5, TNK2, PTPRJ, LRRC45, LY6E, TOMM20,
NMRAL1, GALK1, RPL18A, SACK1H, SUB1, PKIG, THEM6, TAF9, RPLP0, SCAMP4, MYBL2, ATG9A, HDLBP, ATP5F1C, ZDHHC14, PLAAT1, ILF3, SMC4, CDT1, TSR3, COMMD7, AFAP1L1, NKD2, CAVIN1, PRRC1,
RAB22A, RPS21, NSMCE4A, RASSF8, CARD19, COX7C, C9orf40, AKT1, TSPAN15, GRK6, EEF1G, GMDS, PTPRZ1, SH3BGRL3, TMEM230, CENPP, SEMA4B, ATP8B1, COBL, NDUFB11, FNBP1, TNFAIP8, TRIM25, PM20D2, CAND1,
NDUFA8, CAMKK2, IL13RA1, PLCE1, COX18, IFITM3, KCNH8, BMERB1, FKBP3, SELENOT, SLC35G1, PKN1, AP2M1, FAAP100, PLOD3, RPL19, MYH14, MAPKAP1, RGS10, ITGB1BP1, TAFAZZIN, NTS, ZFP64, ADISSP, PRPS2,
TM4SF18, JADE2, NKX6-2, SH3PXD2B, SNX10, PMPCA, KCNIP3, NDUFS4, CCNB1, TYSND1, ALG3, PPP2R1A, P3H4, SEC61A1, CAMLG, VASH1, CMBL, RPL35, TMPO, BDH1, IGSF9B, TMEM120A, FBXL16, MRPS16, ACADS,
MAPK11, ARHGEF11, SPSB2, MARCHF5, LRRC20, JAG2, COX4I1, RCC1L, UCK1, PFN2, TMEM161A, ARHGEF26, DENND5B, HSPA12A, NDUFB5, HELLS, NDUFB10, CHAF1B, NMI, CCDC22, STAT3, SEPHS1, SEC62, SIVA1, CIRBP,
PLXNA1, LRRC58, EEF1B2, ANXA6, SRD5A3, LRRC14, TAF7, CABLES2, GPKOW, YEATS4, NUAK1, CALR, ZNF28, ASB9, VWA8, SCARB2, AXIN1, SEMA6B, JRK, DNPH1, MRPL42, DNAJC5, SNN, CLPTM1L, HSD17B4,
CBFA2T3, SURF4, RPL22, HDGFL2, NUP210, POLD2, TTYH3, DTWD2, TLE5, AIMP2, NUMBL, BRD9, TUBB, F12, BMPR1A, ZNF440, GDI2, LPP, SLC25A23, ATP6V0E2, FARP1, PDZK1IP1, FBRSL1, PKP3, PTPRS,
SCOC, SUN1, CAPN10, SLC66A2, TMEM170B, SH3GL1, MARCKSL1, RPS14, SSR3, PRKAR1B, CYB5R3, DIP2C, FLOT2, FBLIM1, HMCES, SHMT1, CIC, SRI, CRISPLD2, SCRIB, OXA1L, EDF1, LRBA, RPUSD1, ACTR1B,
EI24, RCAN2, PERP, HMGCR, PRUNE2, NELFCD, SOAT1, ACTR1A, CALM1, RPS23, UBE2E3, LINGO1, SCRN1, ABLIM3, UBE2V1, ZNF362, CTBP1, NR2F1, CPSF4, RNF187, MPG, ATP6V1H, UBTD1, RABL6, GRK2,
HIGD2A, MREG, BLOC1S2, CASK, POM121C, AFAP1, RPS4X, GPSM1, TSPAN14, ZNF287, ATP5F1D, DLG5, KDELR2, PARP1, DAG1, ZNF32, POLE3, DOCK11, NAMPT, L2HGDH, RAB1B, FAM131A, AGRN, RMND5B, ARHGEF16,
AP5S1, MOGAT3, PAX2, CSTB, BTN3A3, RAB11FIP3, NSA2, FOXQ1, NUDT5, MAZ, DENND3, B4GAT1, RHOBTB2, AHNAK2, NUDT3, PABPC1, ANAPC5, SF3B2, ZNF765, NACC2, PYGL, DHCR24, METAP2, PARVA, HS1BP3,
RAVER2, CASP4, DIS3L2, LRRC8D, CLMN, NUCKS1, RPL17-C18orf32, FAM171A1, ECT2, RASL10B, DNAJC19, RPL18, TCEA2, RNF144A, AP3D1, ZNF580, BEX3, SUN2, DOLPP1, VAV2, NR3C1, ARAF, SKI, ITGB4, ZMIZ1,
DTYMK, GLO1, XPNPEP1, CTSA, DCBLD2, PFKL, SAPCD2, TACC2, MOCS2, PYGB, BRD3, PRKCSH, RAB8A, UROS, STMN3, SNX4, LRRC8E, FBXW4, ZNF443, MRPS34, RPN1, SC5D, GGCT, IFT54, ANXA11,
SMAD1, TNFRSF6B, GPX8, ENDOD1, AGPAT2, RALGDS, DNAAF5, SLX9, ZFPM1, DCK, FAM20C, RPS10, RPS3, CDK5, GTPBP6, CBX6, ING5, RPS8, ARHGAP11A, MMP24, ATP5MC3, RSRC1, RPL35A, HRNR, AK1,
CFAP410, COPG1, TWF2, PODXL, HEXB, ATE1, CEP78, IL4R, GNPDA1, MALL, YARS2, FXN, SAC3D1, TCFL5, LMNB1, AP2A2, THOC3, PLPPR2, MVP, NDUFS8, SND1, SLC35B2, PPA2, ACSF3, P4HB,
TIMELESS, RPS19, CIZ1, ERGIC1, ZNF761, POGLUT3, MAF1, DHRSX, NUTF2, ARHGEF40, TDRD3, ANO1, LRIG1

Study: GSE148200
